# CPC006 EFO27 6H-pp-110-22.2

Organism: Homo sapiens
Source: Enrichr library LINCS L1000 Chem Pert
Set type: genes differentially expressed after treatment with a drug or compound
Resource: https://clue.io/

Up-regulated or higher (67):
- SMYD3 (SET and MYND domain containing 3)
- RREB1 (ras responsive element binding protein 1)
- GAR1 (GAR1 ribonucleoprotein)
- PRAMEF11 (PRAME family member 11)
- OPRM1 (opioid receptor mu 1)
- ABI2 (abl interactor 2)
- ARID4B (AT-rich interaction domain 4B)
- MPP3 (MAGUK p55 scaffold protein 3)
- KIAA0509
- NPAS2 (neuronal PAS domain protein 2)
- CDC14B (cell division cycle 14B)
- CCZ1 (CCZ1 vacuolar protein trafficking and biogenesis associated)
- ANK2 (ankyrin 2)
- MAPK14 (mitogen-activated protein kinase 14)
- KLF3-AS1 (KLF3 antisense RNA 1)
- FGF21 (fibroblast growth factor 21)
- GRIN1 (glutamate ionotropic receptor NMDA type subunit 1)
- TGM3 (transglutaminase 3)
- WASHC4 (WASH complex subunit 4)
- CAPN1 (calpain 1)
- LAMB4 (laminin subunit beta 4)
- ITGA2B (integrin subunit alpha 2b)
- CHD5 (chromodomain helicase DNA binding protein 5)
- KRT31 (keratin 31)
- TGFBR2 (transforming growth factor beta receptor 2)
- DUSP7 (dual specificity phosphatase 7)
- PRAMEF12 (PRAME family member 12)
- MTMR8 (myotubularin related protein 8)
- EAPP (E2F associated phosphoprotein)
- CCNA2 (cyclin A2)
- ABCD3 (ATP binding cassette subfamily D member 3)
- NRTN (neurturin)
- PTBP2 (polypyrimidine tract binding protein 2)
- B3GNT1
- CALU (calumenin)
- KBTBD11 (kelch repeat and BTB domain containing 11)
- CD4 (CD4 molecule)
- SLC26A1 (solute carrier family 26 member 1)
- MAB21L1 (mab-21 like 1)
- LHX1 (LIM homeobox 1)
- CCT8L2 (chaperonin containing TCP1 subunit 8 like 2)
- TDRD3 (tudor domain containing 3)
- TCF12 (transcription factor 12)
- CACYBP (calcyclin binding protein)
- HNF4A (hepatocyte nuclear factor 4 alpha)
- CGREF1 (cell growth regulator with EF-hand domain 1)
- IL17RC (interleukin 17 receptor C)
- CAPN9 (calpain 9)
- KIAA0040 (KIAA0040)
- ATXN1 (ataxin 1)
- ITM2B (integral membrane protein 2B)
- ALPG (alkaline phosphatase, germ cell)
- GPER1 (G protein-coupled estrogen receptor 1)
- DIAPH1 (diaphanous related formin 1)
- DENR (density regulated re-initiation and release factor)
- TMT1A (thiol methyltransferase 1A)
- L1CAM (L1 cell adhesion molecule)
- NUDT7 (nudix hydrolase 7)
- AURKA (aurora kinase A)
- CLBA1 (clathrin binding box of aftiphilin containing 1)
- IDH2 (isocitrate dehydrogenase (NADP(+)) 2)
- TP53BP1 (tumor protein p53 binding protein 1)
- HNRNPDL (heterogeneous nuclear ribonucleoprotein D like)
- EI24 (EI24 autophagy associated transmembrane protein)
- SYNRG (synergin gamma)
- PLEKHH3 (pleckstrin homology, MyTH4 and FERM domain containing H3)
- TADA3 (transcriptional adaptor 3)

Down-regulated or lower (89):
DKK3, BUB1, CLDN7, ACSBG1, HEMK1, ARHGAP35, ANKRA2, EML3, CENPC, APC2, AKR1B1, CENPS, AK2, DICER1, AKAP13, INF2, FAM107A, CUL4B, SH3BP5, UBQLN2, ACTG1, ZNF862, CAPRIN2, LPGAT1, AP3S2,
HDGFL3, ARID1A, STX4, DSCC1, ZNF10, PCLAF, ABCA5, HFE, PWP1, TOP2A, PPIL2, KIF2C, COBLL1, CACNG4, ASIC2, GRM7, C2, AHNAK, BSPRY, COL19A1, NOP14-AS1, NFE2L2, NUDT21, C1orf56, LINC01565,
CA5BP1, BAHCC1, BHLHE40, CALML5, CHMP6, AASS, WASHC3, ANGPTL2, CDH10, CLINT1, RAB11FIP2, LDAH, EIF4E2, ETHE1, EXT2, CFAP68, BZW1, YJU2, CDKN2A, AQP1, HLA-DMA, LAMP5, CDC40, INTS3, GPC1,
DNAJB4, CCL18, DNAJC12, CPOX, CREBL2, OLFML2B, FAM13A, EED, EIF4EBP1, EIF2B3, MICALL1, ATF5, BCL7A, ANXA11
